Gene list: CPC004 PC3 6H-niclosamide-10.0
Species: Homo sapiens
Database: Enrichr library LINCS L1000 Chem Pert
Set type: genes differentially expressed after treatment with a drug or compound
Resource: https://clue.io/

Up-regulated or higher (94):
ACAN, ACAP1, ACSF2, ADAM11, ADH5, AKR1B1, AKR1C2, ALDH18A1, ALDH3A2, ANP32A, AP2S1, APOE, ARHGAP28, ARHGAP35, ARID5B, ASAP2, ASRGL1, ATF1, ATP11A, ATP1A1, ATXN10, BCKDK, BCL2L14, BCR, BRS3,
C5, C6orf62, CA12, CACNA1D, CALD1, CALM3, CAPN10, CARMIL1, CAT, CCL25, CCR9, CDC45, CDH3, CEP72, CERS4, CNTN1, COL1A1, DDX28, DHTKD1, DSG2, ECD, EMC7, EN1, EPB41L3, EPOR,
FOXRED2, FTSJ3, GDI2, GTF2H2B, GZMA, HLA-C, HNRNPAB, HNRNPH3, HSD17B11, HSPA1L, IFNGR1, JPT2, LDB3, LILRA6, NABP1, NOS3, NOTCH1, NOX4, NPEPL1, NSUN6, OR2B2, PHKB, PLSCR2, PLXDC1, PODXL,
PPP1R14B, PTK2B, RAP1GAP, REX1BD, RFPL2, RFX1, SGF29, SLC27A3, SLC29A1, SRC, SYK, TGM3, TM4SF1, TRIM13, UBE2C, UBQLN2, VWA7, WASHC3, WIPI1

Down-regulated or lower (30):
- MISP (mitotic spindle positioning)
- ABCB6 (ATP binding cassette subfamily B member 6 (LAN blood group))
- AMACR (alpha-methylacyl-CoA racemase)
- LYRM1 (LYR motif containing 1)
- FGFR3 (fibroblast growth factor receptor 3)
- ACAA1 (acetyl-CoA acyltransferase 1)
- RECK (reversion inducing cysteine rich protein with kazal motifs)
- FOXG1 (forkhead box G1)
- ACOT7 (acyl-CoA thioesterase 7)
- HNRNPH2 (heterogeneous nuclear ribonucleoprotein H2)
- DAXX (death domain associated protein)
- ITIH4 (inter-alpha-trypsin inhibitor heavy chain 4)
- BHLHE40 (basic helix-loop-helix family member e40)
- PSMD2 (proteasome 26S subunit ubiquitin receptor, non-ATPase 2)
- AP5Z1 (adaptor related protein complex 5 subunit zeta 1)
- MELK (maternal embryonic leucine zipper kinase)
- CENPC (centromere protein C)
- PLCB3 (phospholipase C beta 3)
- CLDN18 (claudin 18)
- HSD17B12 (hydroxysteroid 17-beta dehydrogenase 12)
- ASAP3 (ArfGAP with SH3 domain, ankyrin repeat and PH domain 3)
- CLDN11 (claudin 11)
- PHGDH (phosphoglycerate dehydrogenase)
- CTTN (cortactin)
- AAGAB (alpha and gamma adaptin binding protein)
- EML3 (EMAP like 3)
- MAPKAPK2 (MAPK activated protein kinase 2)
- COPB2 (coat protein complex I subunit beta 2)
- DCAF6 (DDB1 and CUL4 associated factor 6)
- SPAG7 (sperm associated antigen 7)
